Gene set: CPC002 HCC515 6H-h-9 dihydrochloride-10.0
Species: Homo sapiens
Database: Enrichr library LINCS L1000 Chem Pert
Set type: genes differentially expressed after treatment with a drug or compound
Resource: https://clue.io/

Up-regulated or higher (134):
ATP2B4, HLF, DDX60, KLK13, PAIP1, CDH6, P2RY14, C8A, EHD2, IDH3A, ZNF862, ARHGAP28, MAP4K5, PODNL1, HSPG2, BAZ2A, ANKRD12, AQP4, LST1, IFNA2, H4C4, HOXB8, PGRMC1, ALOX5AP, CDKN2D,
RBCK1, CRB1, CCL7, OGT, EP300, ENSA, TLK1, ASF1A, ACHE, IFT122, C2CD5, NFIB, BTD, CAPG, KLK2, CNDP2, CD81, PREPL, MOG, RBMX, HADHA, MAP2K2, ARRB2, EIF4E2, KLK10,
HOXA11, AHNAK, DUSP3, BBS4, ASGR1, GLP2R, ITGA4, LHCGR, TCF3, IGFBP1, CDC42EP1, HLA-DQB1, NCKAP1, GEMIN4, NTS, KIF5C, CLU, GYG2, PRPF40A, APOO, PSG3, IFT81, CCDC93, BNIP3, ADRA1A,
MBNL2, ABCA1, CCNF, ITCH, SBSPON, SZRD1, PSEN1, DRD1, IRX5, H2AC11, CIAO3, KDELR3, ENDOU, NRXN2, NUP98, CHI3L1, CAV1, GAS2, P2RY2, MIA2, ATP2B2, CYP2A7, CASKIN2, LEF1, SHTN1,
DIPK2B, ISG20, KDM6A, ADAMTS2, LSM5, PNOC, OPLAH, ETF1, TBL1Y, HLTF, RAD50, EPS15, MYO1F, RFNG, GNA11, LDB3, KERA, CCND3, KCND3, CEP68, OSBPL7, C6orf62, IL16, ZNF91, ASB4,
KCNJ9, HBS1L, PYCR3, CAPZA2, ATF4, CLN3, CACNB1, PRKAR1A, ETS2

Down-regulated or lower (59):
ZNRF4 ZNHIT6 UCP3 CLPTM1 DTX2 ZNHIT3 KEAP1 ADM FST BACE1 DOCK6 KDELR2 DPYSL4 HUWE1 KDR FAM174B CALM1 PSMB1 PDGFRL ALPK3 CYP3A43 ZSCAN12 POLR1HASP NFE2L1 ADD3
GCLC FASTKD5 AASS H2BC8 TMEM230 ARHGEF17 CEND1 ATG14 KCNJ5 AGXT TBX2 EHD1 DPYD ZRSR2 DPT SGF29 WASHC4 GRM4 FER ABHD2 NR1H2 ZNF324 ZNF93 RPS28 ZNF787
PCM1 CD44 ADAR BEX4 EFCAB11 MBNL1 PPWD1 JUN HNRNPA3
